TSSK6
Homo sapiens, Harmonizome dataset LINCS L1000 CMAP CRISPR Knockout Consensus Signatures

testis-specific serine kinase 6. This intronless gene encodes a member of the CAMK (calcium/calmodulin-dependent) serine/threonine protein kinase family. The encoded kinase has a broad expression pattern but is described as testis-specific due to effects on fertility. Male mice which lack the gene encoding a highly similar protein are sterile and have morphologically abnormal sperm. [provided by RefSeq, Jan 2012] (NCBI Entrez Gene Database, 83983)

Link: https://ncbi.nlm.nih.gov/gene/83983
Set type: gene perturbation
Association: gene-gene associations by differential expression of gene A following perturbation of gene B
Measurement: gene expression by L1000 assay

Increased expression (238):
PCNA, CRIP1, MAP7, KRT7, AKR1C3, KLF4, AMIGO2, DSP, KRT19, EIF2S3, CAMK2N1, MNAT1, PPP1R15A, S100P, HSPA2, STK10, IVNS1ABP, LTF, CDC42, PLCB4, HSPA1A, GABRP, FXYD3, KRT18, PODXL,
GRIA2, PTHLH, VDAC1, SERPINB2, CXCL5, CXCL13, CSTA, SIK1, FGFR3, NEBL, SCGB2A1, MMP10, S100A8, TOX3, KRT6A, KRT8, SPR, EPCAM, ARNT2, VCAM1, IFI6, UPK1B, RPS4Y1, COL4A5, MSMB,
INSM1, H1-2, ABHD17B, NR4A2, PERP, ABCG1, EIF5A, NRGN, ZKSCAN1, YBX3, GJA1, PMP22, VAMP8, RGCC, SRSF1, GRB7, DUSP1, AGTR1, PBX3, TARBP1, GSAP, TJP2, RARRES1, EFHD1, DNAJC15,
SOX9, KDM5D, ADAM10, YME1L1, BTG1, AGR2, LYPD3, GNA13, KYNU, ESRP1, CPA3, STK26, TPM2, KRT23, SLC14A1, CASP2, RAB40B, CXCL10, COG7, CD59, NTRK2, LAMP5, MARCKS, GALNT14, PWP1,
TLK2, RIN2, BPGM, TFAP2C, ABCG2, KRT17, RNASE1, RRAGD, HMGCS2, BTBD3, RBPJ, EIF1AY, PFKP, STT3A, AKR1C1, ZW10, GDI2, ALDH5A1, NNMT, ZIC1, SCGB2A2, APOBEC3G, NEAT1, VLDLR, CPB1,
KLF6, ZNF394, TYMS, ZNF165, TCIM, LAPTM4B, USP9Y, ADK, HSPA6, PAWR, HILPDA, SIRT3, CD9, SMAD3, TMEM230, ACKR3, TNFSF10, GALNT7, FIS1, DUSP2, PDLIM1, COMMD3, TRPS1, ADM, DNAJB9,
ERMP1, S100A2, DUSP10, RHOB, ANXA3, ZMAT3, PTBP3, MMP7, KRT13, USP18, FOXG1, F13A1, NUTF2, BCL2A1, CXADR, ZFP36L2, TSPAN1, CALML5, PRPF18, TDRD7, DDX3Y, SULT1C2, EDN1, PUF60, ZFAND5,
DAPK1, IL1A, KCNN2, MUC16, IER5, SLC2A10, BASP1, PDGFC, PRAME, VNN1, GFAP, SCAMP1, AP1S1, NLRP2, CELSR1, RSRC2, OPTN, GSTO1, BIRC2, RGS10, LY6E, ITGAE, IDH3B, SMAD6, SAV1,
EXOC5, ERAP2, PDE4DIP, RRAD, BLNK, UBE2J1, GATAD1, COL7A1, NVL, MLPH, MKNK1, IL1RN, ST18, TM4SF20, DKK1, RCAN1, MYRF, RRBP1, NPY1R, TRIP6, GPR87, SULF1, RNASE6, CCN2, COBLL1,
HACD1, DOCK4, PLA2G4A, MCM6, SPRR3, OSR2, ZNF395, FERMT1, PTER, TUBB2A, CXCL3, GATA3, ZNF277

Decreased expression (234):
LSM5, AZGP1, IGFBP5, CHI3L1, MT1E, NPTX2, CD320, IGFBP2, ANPEP, SLC38A1, GSTM3, ANK2, MT1M, RARRES2, TMT1A, SFRP1, CNTN1, SPRY2, LCP1, CXCL14, EMP3, MBOAT7, HOXC6, PLA2G2A, NMU,
SC5D, TFPI, THBS4, RNPS1, H1-0, TSPYL5, GALNT10, CALCA, IL1R1, DNAJB6, DNAJA3, MT1G, ESYT1, PLAAT4, HS2ST1, FABP4, PLK1, PTPRE, DHCR24, RPA3, NIBAN1, MMD, LMO3, DLK1, CRABP2,
PDZK1IP1, PSMD2, TENT5A, MT1F, KIF14, C1S, AHNAK2, ACSL1, MALL, ARID4A, DDR2, PPP2R5E, CPE, KLK11, NPY, ABCC3, SERPINB4, CFD, KRT1, CHRDL1, ZBTB18, HOPX, COXFA4, TMEM106C, KPNB1,
CHMP4A, PITX3, NFIB, CCP110, DPYD, NINJ2, TCN1, SLC43A3, AKAP12, COL15A1, ATP10B, REG1A, LRP8, SERPING1, HOXD1, GPA33, ADGRG2, DCXR, PLS3, GARS1, ETS2, DMBT1, CXCL12, RUFY3, BTG2,
SCG5, RGS5, KRT2, CNN3, ABCA1, RGL1, PRSS3, FMO2, HSPB8, SPRY1, TMBIM1, HACD2, CRIP2, FGFR1, MGP, TMEM255A, LPIN2, MEN1, ARG2, FOLR1, ICAM2, AKAP8, SASH1, BCAT2, TMEM45A,
NSG1, MELK, CDH2, SELENBP1, TSPAN4, TUBA4A, PDPK1, PRKD3, SLC7A8, CASP10, GPATCH8, MARCHF3, MKNK2, STEAP3, LORICRIN, MT1H, SLC19A2, GAREM1, TMEM176B, TMEM176A, SELENOP, C4BPA, NUPR1, EPB41L3, FBLN1,
LCN2, ABLIM1, SLC25A15, MXRA8, ITGB2, EHD2, SMC1A, C7, DHDDS, PHF20, MT1HL1, GFOD3P, CSGALNACT1, ZNF593, SHCBP1, CCL20, ARHGEF40, LYZ, LPCAT1, NOTCH2, DHRS2, VTCN1, PRKAR2B, ALG5, REG1B,
SUB1, DPYSL3, AURKB, PRKCI, ESPL1, MMP2, COL14A1, GNA11, CXCL1, IARS2, PLXDC1, DEFB4A, LGALS3BP, CCDC92, ST3GAL6, MMP3, ATRAID, SMPDL3A, SERPINB3, NEK2, MRPL20, ALDH1A3, ANKS1A, BST2, ID4,
PTK2, TSC22D2, ORMDL2, MTF2, PTGER3, AP2A2, SCD, PCP4, TUBB2B, LPIN1, HACD3, CD55, ZBTB16, DLG1, RTN2, FRZB, CD36, CDC7, TECR, MAOA, PFKM, FAM111A, HMGB3, CD81, ADGRF5,
RACGAP1, KLK12, PTN, ALDH1A2, GABRE, SRM, PEG10, ACVR1B, ARGLU1
